Organism: Homo sapiens
Source: Harmonizome dataset LINCS L1000 CMAP Chemical Perturbation Consensus Signatures
Set type: small molecule perturbation
Association: gene-small molecule associations by differential expression of gene following small molecule perturbation
Measurement: gene expression by L1000 assay

Increased expression (1):
- CDC25B (cell division cycle 25B)

Decreased expression (2):
TUBB6, CASP10

Set: BRD-K40022012
